Organism: Homo sapiens
Source: Enrichr library LINCS L1000 Chem Pert
Set type: genes differentially expressed after treatment with a drug or compound
Resource: https://clue.io/

Up-regulated or higher (152):
SELENOP, SERPINF1, ORAI3, PDCD4, IFIH1, CTSD, SLC47A1, ASS1, SMPDL3A, ACTG2, SNX2, ST6GALNAC2, IGFBP5, TPD52, TMT1A, COL3A1, FOXO4, CFB, CEBPD, TENM1, MATN2, LITAF, ZMIZ1, N4BP2L1, CELF2,
FBLN1, EIF1AY, C1R, PBX1, OPTN, AKR1C2, RUNX1T1, P4HTM, KRT13, STAB1, GAA, FXYD3, SULT1A2, HEXB, CLEC3B, TFPI, BTG2, SELENBP1, CAT, ACTA2, SDCBP, SSBP2, RBM47, TPP1, EFEMP1,
ADH1B, RARRES1, TSKU, PERP, AKR1C1, OGT, S100A4, CAMLG, DDX3Y, PITX1, GBP2, C1S, PSAP, ABCG2, AQP3, HMOX1, VAV3, CTSK, TNFSF10, ACKR3, GCLC, ALDH2, SH3BGRL, PTCH1, CXCL14,
IDH1, SPON2, ADA2, KRT4, F12, PTGDS, BST2, CDH3, ADAMTS5, SNHG32, SCPEP1, STAT3, CREBL2, CREG1, JAG2, TMEM45A, SOD2, NUPR1, VNN1, OLFML2A, RAB25, ZNF589, HOXA5, BTG1, IGFBP2,
MGP, LAMP2, CDKN1B, TKT, OLFML1, MAFB, GRN, CFD, TRIM22, RNASET2, SYBU, KRT15, GM2A, SQSTM1, KLF4, OSR2, GPNMB, PYCARD, NFKBIA, RASSF2, CLU, DCN, PAMR1, EPHX1, TSC22D3,
SCNN1A, LGALS3BP, IFIT1, ABLIM1, SULT1A1, MME, CXADR, IMPA2, MAOA, RCAN2, PKIG, ZNF91, PLCB4, AKR1C3, PDGFD, PTGIS, ALDH3A2, SERPINB5, PPL, GLUL, KCNJ2, TP63, CYP39A1, ARL6IP5, PEG10,
SERPING1, BCL11A

Down-regulated or lower (100):
ALOX5AP ANXA3 BCL2A1 BNIP3 CBFB CCN1 CCNB2 CCND1 CDC42 CKAP4 CNN3 COL10A1 COL1A1 COPS7A CXCL8 DCBLD2 DKK1 DLC1 DUSP5 DUSP6 EGR1 EIF4EBP1 ELK3 EMG1 EREG
ERO1A ETV5 FKBP11 FN1 FOSL1 FUT8 G0S2 GPX7 GREM1 HAS2 HMGA1 HMGA2 IER3 IGHD IGHM IGKC IGL IGLV2-23 IGLV3-19 IL1B INHBA ITGA6 ITGB5 KDELR3 LOXL2
LPXN LRRC59 LTF MALL MAP4K4 MET MICAL2 MMP1 MMP9 MYBL1 MYO10 NAV3 NRGN PDE4B PDGFA PEA15 PFKFB3 PLAT PLAU PLAUR PLK1 PRKCA PRKCH PTGS2 PTPN12
QDPR RANBP1 RGS4 RRM2 S100A12 SERPINB2 SERPINE1 SLC20A1 SMAGP SMTN SMURF2 SPHK1 STEAP1 STX1A TGFB1 TGM2 TIMP3 TM4SF1 TNC TNFRSF12A TSC22D2 UAP1 UPP1 VCAN ZWINT

Gene set: LJP006 HME1 24H-saracatinib-10
